# CRCGN012_HEPG2_24H:N18

Organism: Homo sapiens
Source: Harmonizome dataset Carcinogenome Chemical Perturbation Carcinogenicity Signatures
Set type: small molecule perturbation
Association: gene-small molecule perturbation associations by differential expression of gene following small molecule perturbation
Measurement: gene expression by L1000 assay

aroclor 1016 1.21 um perturbation at 24 h in HEPG2 (Carcinogenome)

Increased expression (26):
P4HTM, PRR15L, E2F2, IKBKE, HERC6, RELB, HOXA10, INPP4B, NOSIP, CARMIL1, NOTCH1, CYCS, CCL2, UBQLN2, LPAR2, COPS7A, ICAM1, ANKRA2, GNAI1, XPO4, CTNNB1, CEP57, NPDC1, PRPF39, GSTZ1,
GPER1

Decreased expression (25):
ADI1 CCNB2 MRPS2 TLCD3A GNAS YTHDF1 HERPUD1 HSD17B11 VDAC1 MAP7 UGDH CDC25B ST6GALNAC2 GDF15 ATP6V1D RBM15B NLRP4 MAP4K4 DAB2 CAB39 SLC7A5 RGS2 PKIG ASXL2 MAPK13
